Organism: Homo sapiens
Source: BioGRID ORCS
Library: Human CRISPR Library v.1.1 (CRISPRn, knockout, Cas9)
Format: Pool, negative selection
Genes scored: 17995
Analysis: BAGEL
Hit criterion: Score.1 (Bayes Factor) > 0.0
Study: Behan FM (2019), PMID 30971826

Hits (1379):
SRP54, SRP19, SPC25, SPC24, SNRPG, SNRPF, SNRPE, SNRPD3, SNRPD1, SNRPA1, SMU1, SMC4, SF3B5, SF3B3, SF3B6, SF1, SARS1, SACM1L, RSL24D1, RRM1, RPS8, RPS7, RPS4X, RPS3, RPS29,
RPS28, RPS23, RPS21, RPS20, RPS19, RPS18, RPS16, RPS15A, RPS15, RPS14, RPS12, RPS11, RPL8, RPL7, RPL6, RPL5, RPL37A, RPL36A, RPL34, RPL32, RPL31, RPL30, RPL3, RPL27A, RPL26,
RPL23, RPL21, RPL17, RPL15, RPL13, RPL12, RPL11, RPL10A, RPF2, RPA3, RPA1, RGPD6, RBX1, RBM39, RAN, PUF60, PSMD11, PSMB6, PSMB3, PSMA7, PSMA6, PSMA3, PSMA2, PRPF38A, PRPF19,
PPWD1, PPIL2, POLR3B, POLR2K, POLR2B, POLR2A, POLD1, PLK1, PHF5A, PHB2, PFDN6, NPIPA5, SNU13, NEDD8, NEDD1, CIAO3, NAA50, MED6, MED20, MED11, MAT2A, MAK16, MAD2L1, LSM3, LSM2,
LRR1, LAS1L, KRAS, KIF23, KIF11, IARS1, HNRNPL, HMGCS1, H2BC9, H2BC7, HEATR1, GTF2B, GSPT1, GPN2, FAU, FARSB, FAM86B1, EIF1AX, DYNC1I2, DTYMK, DTL, DKC1, DHX9, DHDDS, DENR,
DDX56, DDX54, DARS1, CSE1L, CPSF3, COPB2, CDK1, CDC7, CDC27, CDC16, CCT6A, CCT4, YJU2, BCL2L2-PABPN1, BANF1, AURKB, ATP6V0D1, ATP6V0C, ATP2A2, ACTL6A, ABCE1, YRDC, YARS1, XRCC6, XAB2,
WEE1, WDR75, WDR43, WDR1, USP39, USP17L5, UBL5, UBE2I, UBA52, POLR1F, TUBB, TSR2, TOP2A, TIMM17A, THOC2, TBC1D3F, TANGO6, SUPT16H, SRSF3, PSMC3, MCM7, GINS1, RPL18A, RPSA, WRN,
RANGAP1, PRELID1, PSMB4, IMP3, PAK1IP1, SEC61A1, TAF6, NARS1, PMF1, TRAPPC3, PSMC6, RRN3, MAGOH, MDN1, ESPL1, NSF, AQR, POLR2C, WDR33, ANAPC10, NOP16, CENPM, TEX10, CCT8, PSMA5,
PAFAH1B1, TCP1, GINS2, IGBP1, PRELID3B, SF3A3, OGT, CENPK, LSM5, KIN, SLC25A3, CHMP4B, RUVBL2, NIP7, SDAD1, SART3, POLR3A, H2BC3, RPL19, RPL36, ATP6V1A, ISG20L2, HNRNPK, CRNKL1, ACTR10,
RBMX, DYNLRB1, NIFK, WDR18, DHX37, SNAP23, PHB1, NOP58, NCBP2, COPB1, ANAPC1, VCP, CENPA, ERH, IPO13, PRPF31, SSU72, RBM17, EIF3B, CCT3, BCAS2, SNRNP27, EEF2, NCBP1, ARL2,
GAPDH, CDC45, CDC23, SRSF2, NUTF2, NUP93, BIRC5, PKMYT1, UTP4, ELOC, DAD1, POLR2G, NAPG, UBTF, GTF2E1, RPL27, NUDT21, TUBGCP4, POLR2F, GNL3, CHMP2A, VPS25, MARS1, INTS11, GTPBP4,
CDK9, CDC20, NCAPD2, CHEK1, CFAP298, TRMT112, KRTAP5-10, MPHOSPH10, EIF2B3, BCL2L1, LTO1, PCNA, EXOSC9, ORC6, NOP2, CLP1, PCYT1A, RAD51, PLK4, NOL9, WDHD1, RSL1D1, TSLIG1, ZNHIT2, SCD,
UFD1, COPZ1, PRMT1, RPL23A, RPP38, UTP20, PCID2, POLR2H, DHFR, SS18L2, TTC27, PELO, EFTUD2, DDX49, EIF2S3, MED4, SAE1, PSMB5, COPS6, RACGAP1, RPAP1, ERCC3, RPL35, EPRS1, ZWINT,
ABCB7, TICRR, RFC5, IMP4, DIMT1, MCM3AP, RRS1, FBXO5, SF3B4, VPS28, CCNK, CENPW, ALDOA, POLD3, NUP160, PCBP2, NAA38, MCM2, LSM7, RPLP2, RAE1, EIF4A1, PPP1R7, SMC1A, SAMM50,
CKAP5, PPAN, WDR3, PSMG4, EIF3F, NAT10, ISCU, CTDP1, RPL7L1, RIOK2, SNW1, EIF6, CINP, SNRPD2, SEC13, SRSF1, TBL3, CHAF1B, ECD, RPLP1, AARS1, DDX47, ARMC7, PSMB2, SKP1,
CARS1, MED31, SF3B2, WDR46, SRPRA, PRIM1, SAP30BP, EXOSC2, EIF4E, THOC1, NUP155, UTP11, EIF3D, NPLOC4, POLA2, SRSF7, PPIA, SNRNP200, FAM50A, TUBGCP3, CEBPZ, SNRNP25, AAMP, COPS5, MCM5,
GTF2A2, PPP1R11, TAF1C, NGDN, WDR70, NUP133, KARS1, DUT, LCE1E, ATR, BUD23, NAPA, NCAPG, DHX15, TPX2, POLR3H, EIF2B2, TUBG1, IPO7, EIF3I, ZNG1C, TRNT1, CENPE, GGPS1, RFC4,
IDH3A, RPL38, H3C13, METTL16, SNAPC1, RPLP0, SLU7, EIF4A3, UTP15, EXOSC6, CCNA2, RIOK1, MED30, SNRNP35, CNOT3, SLC7A1, RPL22, PGGT1B, FIP1L1, PPP1CA, TONSL, QARS1, SUPT5H, SMG6, RARS1,
TTC1, MED28, TBCB, UTP6, TRAPPC8, PAM16, POLR2E, KAT8, GMPS, U2AF2, TTF1, NUF2, NUP214, LUC7L3, EIF5A, CSNK1A1, TPR, PRPF8, UPF2, BRF2, LSM4, WDR25, RPL14, EIF3A, POLD2,
DONSON, NHP2, TAF1A, LARS1, PPIL4, AHCTF1, RPS5, PHAX, CAPZB, PWP2, XRN2, WARS1, DDX18, GMNN, PRC1, GTF2E2, MED27, TUT1, ATP6V1B2, MTREX, RNF113A, MEPCE, PSMD6, ELL, INTS9,
CRCP, CCND1, RTF2, VARS1, TAF7, ZPR1, WBP11, TOP1, ALG1L1P, NVL, U2AF1, NOP14, EIF2B4, SMC3, XRCC5, TAF1, EIF1, NUS1, PSMA4, HAUS4, GRPEL1, CPSF2, ATP6V1E1, SNUPN, UPF1,
RPS13, SRRT, PSMD3, CDK11A, TSG101, YKT6, HAUS6, TUBGCP2, POLR3K, NOL10, COPA, CSTF3, SNAPC4, SPCS3, USP7, ABCF1, PPIL1, NUBP1, RRP15, SPDL1, WDR82, NOC2L, NOP56, HJURP, LCE2A,
CCNH, U2SURP, INTS2, EIF3CL, SENP6, PMF1-BGLAP, DDB1, CENPN, TXNL4A, TIMM13, DNM2, BYSL, UBA1, TOP3A, NUP85, HAUS1, RPL18, FARSA, ALG2, POLR3F, URI1, PSMD12, RPP14, RPS9, PSMD14,
PSMB1, NUP88, DDX10, POLR1B, PYROXD1, RCL1, RMP64, EXOC3, ATP6V1H, USP37, CDC123, MVK, NMD3, CWC22, STIL, POLR2L, BRD2, KRTAP4-11, SDE2, CDT1, TPT1, CDC5L, RPL4, NCAPH2, ARCN1,
TUBA1B, PRPF38B, SCFD1, H2BC4, EIF2B5, ILF3, CCT2, NOL8, CMPK1, ACTR2, PSMB7, XPO1, URB2, SIN3A, SNRPB, MCM6, NOL7, PSMG3, RPL22L1, UBE2D3, RPL13A, DCTN6, COX7B, GPKOW, KCMF1,
SPOUT1, RHOQ, KANSL2, EXOSC7, TRAPPC1, NOPCHAP1, SF3A2, DHX16, CDC6, POP1, POLR2D, RACK1, RBBP4, SASS6, H2AC17, PKM, PDCD7, PRAMEF5, SYMPK, NUCLEOLIN, LYRM4, USPL1, BUD31, GNL3L, BMS1,
PREB, H2AC14, PPP4C, PSMD13, PRAMEF6, TP53RK, PNN, ICE1, PWP1, TAF1B, PPP2R1A, ELOB, SF3A1, CCT7, H2BC11, BUB1, HTATSF1, MDM2, TTK, PSMD2, RUVBL1, EIF2S1, CLSPN, GINS4, HNRNPC,
NSA2, HNRNPU, SF3B1, SOD1, THOC5, RABGGTB, ADSL, RNF20, TXN, GRWD1, DYNC1H1, NCAPG2, MIS18BP1, SMC2, LSG1, KPNB1, YBX1, COPS2, PCBP1, GTF3A, NCAPH, THOC3, POLR2I, DDX59, TNPO3,
RFC3, SSRP1, DHX8, EIF5, TARS1, POLR1H, SYF2, POP5, CTPS1, CDC73, RBBP8, DDX41, THAP1, INTS6, ARIH1, CENPI, DDX51, UBB, UTP25, POP4, RRP1, SRBD1, LCE1A, C19orf53, ZNG1A,
IFITM3, RBM14, SMC6, RPS24, RFC2, RBM19, NOL6, DDX24, POMP, PRMT5, RBMX2, PLGLB2, RPL35A, ANAPC2, SNRNP70, RRP9, MED17, HCFC1, RAD21, DDX27, EXOC1, AMY1B, FNTA, MYBBP1A, MAX,
ACO2, DBR1, TSR1, CIAPIN1, SMARCA5, NOL12, PPP2R2A, PMPCA, FNTB, EIF2B1, EMC7, CTCF, POLR1C, MAD2L2, DDX21, STRAP, DHX36, WDR77, KRTAP9-4, UBA2, TLK2, PLRG1, BRF1, SAFB, PSMA1,
ANKLE2, GTF2H1, CHAF1A, PELP1, DDX39B, AKIRIN2, MTBP, PTTG1, NRF1, INTS7, CPSF6, POLR3E, DDX20, NRDE2, MDM4, TRIAP1, NSL1, ATP6AP1, LTV1, PPP1CB, RPA2, INTS8, CWF19L2, OLA1, HNRNPH1,
PDRG1, GARS1, PNO1, CCT5, WDR12, RNGTT, BUB3, BRIX1, YAE1, HDAC3, CHMP6, OGDH, SHQ1, DPH3, TMA7, PHGR1, MCM4, NUP50, RBBP6, RPS27A, SKA1, PFDN2, PGAM4, SON, POP7,
COPE, ZNF830, EXOSC8, PDCD11, TMSB4Y, ALYREF, DSN1, VDAC1, HMGCR, DNAJC11, ZNHIT6, POLR3C, DIS3, CACTIN, RHEB, ABT1, CDC42, UBE2L3, NOB1, EXOSC3, GOLGA6A, BOP1, PSMD7, ARPC3, DDX5,
ZMAT2, SBNO1, ATXN10, CHCHD4, TRAPPC5, ATP6V1G1, CDIN1, NOP10, CDAN1, DHFR2, NUP205, CDK7, INTS4, INTS12, TUBA1C, GGTLC2, RNPC3, ISY1, RRM2, NLE1, EIF1AD, RPS2, POLE2, USP36, GUK1,
RPS6, KRTAP5-11, POC1B-GALNT4, SPCS2, ZNF98, IPO11, SDHC, LYRM2, TMA16, GPN1, SAP18, DCTN5, PSMD1, MASTL, POLR1A, CMTR1, CHERP, DDX52, SEM1, FSAF1, TRIM49D1, CIAO2B, CTNNBL1, TFIP11, KIF18A,
SLC7A6OS, ECT2, NOC4L, GTF2F2, NFS1, TGS1, EEF1G, TIMM9, TIMELESS, PES1, RPS19BP1, NRBP1, SEC61G, GPN3, GTF3C5, CEPT1, GABPA, UBE2M, MZT1, TOMM40, KRR1, INO80, RBM25, ATP6V1D, BRD4,
PSMD4, ANAPC4, AFG2B, RCC1, NDC80, HSPA8, RAMAC, TBCA, GTF2H2, PAICS, ESF1, CIAO1, 729574, ERCC2, LIN52, YY1, PSMG1, NPM1, EXOC2, EXOSC5, TOPBP1, PRPF40A, PIK3CA, THOC7, PPAT,
NDUFB3, SLC25A40, PISD, HAUS3, TAF10, SUPT6H, SNAPC5, CENPL, MT1E, RPF1, SEC16A, DCTN3, SLC9B1, RAD17, CHMP5, SCAP, NUDC, GBF1, TUBGCP6, URB1, MYC, PPP1R2, EIF3C, NAA10, WDR36,
SRFBP1, SKIC8, KRTAP5-6, SCGB1C1, HAUS5, CENPC, PPA1, VIRMA, RABGGTA, MCM3, RPAP2, HAUS7, AURKA, TRAPPC11, RPP30, INCENP, GTF2H4, PPP1R12A, NDOR1, LDHA, ARGLU1, WDR5, AFG3L2, PRR13, USP10,
CTR9, UQCRQ, KRTAP5-8, H2AZ1, LCE1F, SOD2, TFRC, NAA15, PPP2CA, PPP1R10, RAB10, DNAJC17, ALG14, ZBTB35, RPS10, ATP5MG, ACTR6, SMG5, METAP2, MED14, SGO1, ZNF285, COPS8, INTS3, SPRTN,
TRAPPC2, EIF3G, EXOSC4, FCF1, CHD4, ESS2, RPL37, RRP7A, INTS1, NELFCD, H2BC13, MRPS14, MED21, IMPDH2, CCDC112, PABPN1, RTCB, ORC1, BCCIP, MRPL34, ALG11, PTBP1, POLA1, SMG1, RAD1,
ZNF91, SNAPC3, EIF5B, CCDC59, ING3, TARDBP, SMNDC1, REV3L, RAP1B, MED10, ATP6V0B, UXT, SMS, TOMM22, PPP3CB, ZNF141, POLR1E, WNK1, SNRPB2, DEXI, ERLN, YJU2B, TAF8, EIF2S2, RPE,
NKAP, PSMC2, SSB, TCOF1, PSMC1, DDOST, EIF5AL1, NDUFS5, H2BC15, HAUS8, EMC3, INO80B, ZNF335, PRPF6, EBNA1BP2, MPHOSPH8, FAM25A, TTC19, GTF3C1, DNTTIP2, ATF4, SUZ12, POTEG, CSNK2B, SSX2,
COX20, SETD1A, BPTF, ZNF207, VCY, ATP5F1D, SFPQ, CEP192, PRKAG1, SUPT4H1, FDX2, MED7, SRP72, FKBP1A, MFN2, SMC5, PRPF18, MMS22L, SHOC2, IFNL2, GET1, YWHAE, DBF4, TTC4, RBM22,
NOP9, MIS12, CDC37, ZBTB17, H2AJ, YTHDC1, GTF2IRD2B, PNISR, GINS3, EXOC8, ELP4, CDCA5, IPO9, RPP40, BCLAF1, KANSL3, STX18, DSTN, WBP1, AATF, MCRS1, AFG2A, NAA20, SLC35B1, USB1,
SRSF10, OSGEP, CDCA8, ZWILCH, TUBGCP5, LSM6, POM121C, ISY1-RAB43, IFNA21, TRRAP, EIF3E, ELP2, SNRNP40, PARL, ESCO2, NOM1, PRPF3, ZMAT5, RNF103-CHMP3, RTF1, MCTS1, H2BC5, CPSF1, ST3GAL6, GOLT1B,
GTF2H2C, HNRNPM, TRIP13, DPAGT1, FMC1-LUC7L2, CCDC86, ZCCHC9, ATP6V1F, HNRNPA1, MMGT1, SLC25A5, VPS35, TVP23C, AK6, TBCD, EIF4G1, DYNLT2B, RBBP5, GML, PCF11, NRBF2, TXNL4B, GABPB1, ANAPC5, TRPM7,
TCEAL7, FAR2, NUP98, DDX46, AKR1B15, CKS2, SUDS3, GNL2, SDHD, DNAJB6, SLC39A7, SLC4A7, RPS25, XAGE3, CCNB1, CNOT7, CRKL, EWSR1, PRKAR1A, NOP53, MAD2L1BP, CIRSR, H2BC6, SNRNP48, LGALS9,
DNMT1, OTOP1, BNIP3, RAD51C, CLNS1A, SRCAP, DMAP1, EXOC5, TSHB, BUB1B, UBE2C, FTSJ3, SPDYE1, KCTD9, BTAF1, CALM2, KRTAP4-2, ARF4, CCDC12, GNAQ, CEP55, LCE2D, DPCD, DNAJC9, NCAPD3,
BUD13, COPG1, UVRAG, ALG8, CD9, RUMY4, ARHGAP11A, ENY2, MED18, SMAD2, VTI1B, GTF2A1, ZNF574, LETM1, NELFB, PGK1, IL18, MFAP1, PRPF39, ATP5F1A, AP3S1, TVP23C-CDRT4, MED9, SSX4, EEF1A1,
FAM32A, LCE5A, DNAJA1, AMD1, NOLC1, LIMS3, CFL1, TM9SF2, TAF1D, C1D, HEPN1, ORC4, WFDC9, PERP, LCE2C, HSPE1, FCER1A, AKTIP, ACVR2A, RPL28, THG1L, E4F1, DAP, NFYB, SELENOK,
NELFA, POTEJ, H3-4, BACC1, GTF3C3, PIK3R4, UBE2S, ILF2, LYRM7, IFNA4, SUCLA2, RNPS1, GTF3C2, TMEM92, SKA3, TBCE, SNIP1, DLD, PRCC, SREK1, GET3, KRTAP5-1, DCTN2, JMJD6, PSMC4,
LLPH, RRP36, RPL36AL, UCHL5, UTP14A, GEMIN5, MAPK1, ATP5F1C, PPM1D, AP2M1, STYX, HARS1, RAC1, COPS4, SUMO1, PDCL2, TRMT6, DLST, MPHOSPH6, ZC3H18, H2AC6, GGTLC1, PIGB, THAP5, GMPPB,
KIAA1143, DR1, HEATR3, MCPH1, SRPRB, SCGB2A2, RMI1, ANAPC11, BORA, ELAC2, KRTAP5-7, TRIM48, VDAC2, ANP32B, TMEM183A, SBDS, VPS72, ELOF1, ACTR3C, DHPS, GSK3B, GOLGA6B, ARHGEF5, LIN9, GTF2F1,
IARS2, FANCI, ARID4B, UBE2Q2

Screen: Cell-essential genes in HCT 116
Genes with a Scaled Bayesian Factor (BF) greater than 0 were identified as fitness genes (hits) for this cell line in this CRISPR screen. The modified BAGEL analysis computed gene-level BFs by the sgRNAs by averaging them instead of summing them. A 5% FDR threshold was used.
Cells: HCT 116 (Colorectal Cancer Cell Line)
Setup: Timecourse, 14 Days
Phenotype: cell proliferation
